Gene set: BRD-K84203638_4-[(1-methyl-2-oxo-1,2-dihydroquinolin-4-yl)oxy]-N-(4-methylpyridin-2-yl)butanamide_MCF7_24.0_h_10.0_um
Species: Homo sapiens
Database: Harmonizome dataset LINCS L1000 CMAP Signatures of Differentially Expressed Genes for Small Molecules
Set type: small molecule perturbation
Association: gene-small molecule associations by differential expression of gene following small molecule perturbation
Measurement: gene expression by L1000 assay

Increased expression (17):
CDKN1A HBD AUTS2 IGKC STAB1 PBX3 EPAS1 IGL JAG1 CALD1 DDIT4 NELL2 1060P11.3 RAP1GAP TARP NDRG1 DKK3

Decreased expression (29):
ARFIP2, BAZ1A, CCNA2, CD24, CDK1, CKS2, ESR1, FXYD3, FZD6, GABRP, ISG20, LDLR, LYSET, NDUFB1, NMI, OAT, ORMDL2, PIGP, POLE2, PSMD10, RAD51C, RXYLT1, SCD, TFF1, TFF3,
TFPI2, TMEM14A, TPD52L1, UBE2A
